Gene set: GPR61 knockdown 96h MCF7
Species: Homo sapiens
Database: Enrichr library L1000 Kinase and GPCR Perturbations
Set type: genes differentially expressed after knockdown, knockout, mutation or overexpression of the named gene
Resource: https://clue.io/

Up-regulated or higher (300):
RPS12, LOC100507164, LGALS13, PRDM8, MMP24, DTX3, RAB40AL, B3GALT1, CDKL5, KRT37, C22orf31, RPL7A, OGA, APEX2, DPH5, SREK1, UTP14A, JAK3, ARFGAP3, SLC25A42, SPIN2A, NMUR1, RCVRN, POLL, LPA,
CCL25, GRM5, H3C1, PHF20L1, ZNHIT1, MON2, CPSF1, RPS4X, ETFA, SCRT1, RPL41, PMFBP1, UNC5C, NDST1, ZNF132, HTR4, CCR3, P2RX6, GABRB2, CPLANE2, VPS54, ADAM11, MAPKAPK5-AS1, RPS3A, RRP8,
MUSK, ERN1, GRID2, DNAI7, FASTKD3, SRPX2, ADRA2C, REM1, APOL5, PDE7B, DFFB, GRIP1, KIT, ADGRL4, NFKBIE, ZNF235, E4F1, TIAM2, EFNA1, TBX1, PDSS2, PRKACA, SNX29, CTAGE11P, CHRNA4,
AVPR1A, DNAJC6, SGCD, CDC42EP1, MAU2, PMS2P4, HIGD2A, OR2B6, GABRQ, GRIN2B, MFSD12, TAAR3P, RNF122, CCT8, KHDC1L, FBXO24, ZNF446, CYCS, FGF20, RARS1, RAC2, ENTREP2, NOS1, MGC2889, MC2R,
RSL24D1, KLHL35, THRA, NRL, KLHL18, GAS8-AS1, HCN2, GRIN1, FBXO38, ZPR1P1, PDIA2, LATS1, TRMT13, WDR74, ACVRL1, COL19A1, IFNW1, TTYH1, NPHP1, CHST5, MTHFD2L, GCKR, TRIM45, KAT2A, DYNC2I1,
TBX5, CRACDL, OSBP, WNK1, KCNA10, UQCC1, ZNRF4, ST8SIA2, MAPK4, KCNJ5, WBP1L, MC3R, USP2, LOC400084, PPP1R9A, AGRP, CASS4, NCR1, ALX4, ARMH3, PKD1L1-AS1, PROZ, DRD5, KLHL28, PPIL6,
SMPD2, RDH16, SLC19A4P, TUBAL3, GPR25, MGAT4C, GRM1, ZNF79, TPSG1, MRPL20, RPS18, EPM2A, URB1, CBX2, RNF186, ENSA, ADCY1, RRH, NSUN5P1, DNASE1, APOE, MYH14, HNF4A, PRY, CA5B,
PCDHA2, ZKSCAN1, TTLL7, TRIP11, ADCY6, MRNIP, APOO, PTPN7, TEX41, YY2, FBXW10B, RUSC2, CRHR2, TREM2, NR5A1, UBQLN3, CHAT, TSSK1B, MSRA, TECTA, RREB1, CREM, CERK, FAM120A, PPP1R2C,
RTCA, MAML3, RPS19, DNAJB12, USE1, ZNF778, RAD17, WNT6, NF1, POU3F4, BPY2, LRRC3, FOXE3, SPAG4, CBFA2T2, CHRNG, TEX28, TAS2R7, MTNR1A, EDC3, KIAA0753, TBC1D31, OMP, RSPH14, DGCR11,
RNASEH2B, CABP2, TM2D3, NUDT9, SPTLC3, HES2, BPHL, OTC, CABP5, LEP, EPCIP, RFX1, DOT1L, C1orf54, SACK1E, TRPV5, SBNO2, OTUD7B, BIN3-IT1, MAML1, NOX3, FGF22, FLNB, TUB, DTWD1,
NTN1, KRT19P2, RPL21, TNS1, ANKRD40CL, GFOD1, PPY2P, EPN2, LRIT1, CAPN11, OR3A1, IFNA10, SCN10A, MYH13, IFT56, GUCY1A2, AIRE, FLJ20712, RHPN1-AS1, INE1, RPL27, TBC1D12, HOXA2, CENPC, MS4A2,
GJA9, RBM28, KCNE1, CCDC40, NR2E3, DNAH9, CFAP74, PIGP, SHH, RASL12, GDF5, HOXA3, SREBF2, LINC00574, MYCNOS, CCAR2, CA7, GPR4, OR12D3, ZNF589, ULK4, SLC1A7, IL9, INSL6, FRMD1

Down-regulated or lower (300):
AARS1, ACADL, ACTA1, ADAM20, ADCY3, AGFG2, AGTR1, AKR7A2, AKT3, AMACR, ANKLE2, ANKRD2, ANTXR1, ARAP2, ASB7, ATP6V1D, ATXN7L1, AVIL, B4GALT1, BCAS3, BCL7B, BLCAP, BLVRA, BMPR1A, BNIP3,
BRMS1, CACNA1S, CAMKMT, CARD10, CASK, CASP2, CBR1, CBS, CC2D2B, CCL22, CCNF, CDC25A, CDC34, CDC6, CDIPT, CDK10, CDK6, CDKN2D, CEP85, CHD7, CHKA, CLIC4, CNTNAP2, COA1, COMMD4,
COX16, CRBN, CREB1, CRYBB2, CSNK1G1, CTPS2, CUL2, CYP2R1, CYP3A43, CYP7B1, DCP1A, DCTN2, DCUN1D4, DDX17, DEF8, DENR, DIABLO, DIO3, DKFZP586I1420, DLG1, DNM1, DOK4, DOLPP1, DVL3, DYNC1I2,
DYRK1A, DZIP1, EDN1, EGLN2, EHBP1, EIF4EBP2, EIF4G2, EIF5, ELSPBP1, EMD, ENDOG, EPHX3, ESPN, FBXO21, FEM1B, FGFR1, FRS3, GAMT, GAPVD1, GATA3, GLE1, GLRX5, GMPPB, GNA11, GNPDA1,
GORASP1, GPATCH4, GPKOW, GPR19, GPSM3, GRN, GSPT1, GSTP1, GTF2IRD1, GTF3C4, H2AC15, HDAC6, HRC, ICMT, ILF3, ILK, ILRUN, IREB2, ITFG1, ITGB5, JADE1, KANSL1L, KCTD7, KDELR2, KEAP1,
KIF20B, KIF2C, KLHDC10, KLHL20, KRT33A, KYAT1, LAP3, LARP4B, LGALS14, LHX5, LIMS2, LMOD1, LMTK2, LOC100129648, LPAR2, LRRC2, LRRFIP2, LSM4, LYPLA2P1, MAFB, MAP1A, MATN4, MBNL2, MBNL3, MBOAT7,
MBTPS2, MEOX1, MKS1, MLLT10, MOSPD3, MRPL16, MRPL52, MRPS35, MTMR3, MTNR1B, MYH2, MYH6, MYL3, MYOD1, NAGPA, NAPG, NAV2, NCK1, NCOA3, NDUFB6, NDUFS7, NECAB3, NEFL, NELFB, NFE2L2,
NLRX1, NOD2, NOS3, NPAT, NPEPL1, NPY, NR1H2, NR2F6, NRBP1, NRF1, NRIP1, NTAN1, NUDT7, NUMB, OAZ1, OPA3, OR10H1, PAK1, PAN2, PCDHA9, PEX1, PHB1, PKNOX1, PLAUR, POLQ,
PPP4R3A, PRRC2B, PRUNE1, PSMC4, PSMD7, PTPN11, PTPN12, PXN, RAB2A, RABGAP1, RABL6, RAP2B, RBBP9, RBM15B, RC3H2, RCAN3, REEP5, RFC5, RIF1, RMND5A, RNASEH2A, RNFT2, RPAIN, RPH3AL, RPL23AP53,
RPS13, RPS15A, RYR1, SAE1, SAFB, SCARA3, SETD2, SLC1A4, SLC35A3, SLC35B1, SLC37A4, SLC44A1, SLC4A1AP, SLC5A6, SLC61A1, SLC9A5, SLC9D1, SMAGP, SMG7, SMO, SNF8, SORT1, SOSTDC1, SOWAHC, SPATS2L,
SPSB3, SPTBN2, SQSTM1, SRR, SSNA1, STK25, STK38, STUB1, SYT2, TAF6, TAX1BP1, TBC1D13, TBC1D15, TBL1Y, TBX2, TCL6, TFAM, TFDP3, THAP1, TMEM109, TMEM127, TMEM147, TMEM254, TMEM9B, TMPO,
TRBV10-2, TRGV5, TRIM32, TRIM44, TRIM9, TRIP10, TRPC1, TSR2, TUBB, TUBB7P, TUBD1, TUT7, TXNRD1, VAMP4, VPS26A, VPS8, WDCP, WDR59, WDR62, WFS1, YIPF4, YJU2, YKT6, ZNF273, ZWILCH
